# FBF1

Organism: Homo sapiens
Source: CM4AI KOLF21J CRISPRi Gene Perturbation Atlas, Harmonizome

Up-regulated genes (247):
OVGP1, NRN1, PGF, FGF18, EGR2, ITGA10, CCDC194, ADIRF, NFE2L2, IZUMO4, TRPM6, CDHR4, HPS6, HK3, BRD3OS, RANBP3L, LDHC, GOLGA6L4, CCDC183, NAPSA, TAPT1, KCNF1, SLC32A1, CSDC2, SRI,
BTLA, NTN5, MAEL, SIRT2, AKR1B15, SRP14, SHROOM2, SAP18, FGD4, HTR2A, NLRP6, CFHR3, ABTB1, SCRG1, TPSD1, TMEM229A, OR2T8, IL21R, MTOR, ITGA8, PLAC1, THUMPD2, GCNT3, GGTA1, LOC124906010,
BOLL, ATOH1, LAYN, LY6G6C, FAM180A, ADAM33, SLC6A20, XPNPEP2, SERPINB8, RTP1, LGALS14, COL6A6, TMPRSS11A, FKBP9, C11orf16, FGD2, CYP2A6, DDX41, CH25H, C3orf18, IL17C, NPAS2, CYP27A1, CABS1, GOLGA8J,
GPR34, FGL2, LIPJ, PCDHA1, STAB1, CRHR1, ARL6IP1, GOLPH3, PRSS56, GREB1L, CCR6, KASH5, GH1, SLC36A3, CRYGN, DPF3, DOK2, H1-6, FYCO1, LRRC3, FSCN3, PRCD, MYH1, UPK3BL2, KLHDC3,
CNTN6, GALNT15, MS4A13, USP2, TTC29, COL6A5, RNF224, ADAMTS12, PLXNB3, KLHL35, ZNF705D, FAS, PCDHB9, BTBD19, SERPINC1, MAGEA12, CAPNS2, RNF39, SLC5A5, AOC3, EIF3B, SHISA9, C20orf173, MTIF3, SNTG2,
ESR1, SLC35E3, XG, ASTN1, MAGOHB, PITX2, KATNIP, CERS5, LAMP5, OTOP2, ALDH8A1, TSNAXIP1, CYP26B1, SIRT4, SH3TC2, SLC36A2, FAM9B, ASCL1, PYY, TRIM29, TMEM107, RCSD1, TGM1, IL4, GPR75-ASB3,
THRSP, UCN, CAPN8, RGPD3, LRRIQ3, ASB15, ISL2, LOC124900192, KLF1, GAD1, LDLRAD3, COXFA4L3, CIROZ, HSPB2, UBXN10, RUNX3, CLDN16, CNGB1, FAM107A, SPNS2, SOSTDC1, DFFB, LOXL4, GCNT7, ARHGAP4,
SMPDL3A, MUSK, CEP295NL, SLC37A3, ERICH6B, CD200R1L, CLEC18B, NPIPA6, PYDC1, CSPG4, HTR4, SQOR, OR14A2, PRDM7, FAM240C, CST11, APOA1, GLUD2, CIAPIN1, SPMIP10, SLC35E2B, SDR16C5, TMEM217, BRDT, ADAM21,
LRRC73, SCN2B, H2BC13, SPP2, OR52N4, TENT5D, NLRP9, HBEGF, TFPI, SLC6A11, ZNF77, CYS1, GPX2, WDR93, NICN1, PLEK2, DRD3, GDF6, SULT2A1, LEP, LY6L, FMOD, CCR9, ZNF570, ADAP2,
GPR85, MYH11, GPRC5D, IGFL3, RSPH4A, MS4A15, GDPD4, CD160, SPZ1, MFAP4, ZNF697, TMEM86A, ZNF707, CDKL4, FIBCD1, TMIGD3, CSTA, TIE1, BOK, NKD2, ADCK5, GNGT2
